Gene set: Pafah1b1 KD mouse GSE35366 sample 1606
Species: Mus musculus
Database: Enrichr library Gene Perturbations from GEO
Study: GSE35366
Set type: genes differentially expressed after knockdown, knockout, mutation or overexpression of the named gene
Resource: http://www.ncbi.nlm.nih.gov/geo/

Up-regulated or higher (256):
130004C03, 1500004A13Rik, 1700010I14Rik, 2610005L07Rik, 2610028L16Rik, 2810047C21Rik1, 2810428J06Rik, 2900097C17RIK, 3110045C21Rik, 4930558J18Rik, 4930578G10Rik, 4933437G19Rik, 5033423O07Rik, 5730409N24Rik, 5830444B04Rik, 6330418B08Rik, 6720422M22Rik, 6820431F20Rik, 8030447M02Rik, 8030494B02RIK, 8030497I03Rik, A430108E01RIK, A730054J21Rik, A930005G22Rik, AA407107,
Loricrin, Acaca, Adcyap1, AI195470, AI448005, AI451250, AI506816, AL023008, Apobec1, Apold1, Arg2, Arl2bp, Arvcf, As3mt, Asb2, Bnc1, Asic5, Atf3, AU020206, AU022240, AU023617, Avil, BB045044, BC024139, C030034I22Rik,
C230037E05RIK, C78662, Cartpt, Ccl21a, Cd14, Cdk5rap1, Cep250, Cfap184, Chst8, Cisd2, Clgn, Cln6, Corin, Crabp1, Crabp2, Creb5, Crlf2, Cryba2, Ctag2, Ctse, D13Ertd666e, D230040J21Rik, D230044B12Rik, D2Ertd173e, D930003E18Rik,
D930028M14Rik, Dbx1, Ddit4, Ddit4l, Ddx3y, Dgka, Dgkk, Dhx29, Dkkl1, Dmrta1, Dpagt1, Dph5, Drgx, E230008J23Rik, Ebf2, Eif2s3y, Elapor2, Ercc6, Ern2, Fam163a, Fam199x, Fam241a, Fgf15, Fgfbp3, Fkbp1b,
Fmn2, Fndc3c1, Foxb1, Frrs1l, Frzb, Gata3, Gbx1, Gem, Gfra1, Gins1, Gjb4, GM10003, Gm10643, Gm11772, Gm19980, Gm20735, Gm2192, Gm3892, Gm3893, Gm5113, Gm6658, Gm7444, Gng8, Gpatch2l, Gpr37,
Gpx3, Grb10, Gsta4, H2-D1, H2-DMa, H2-K1, H2-T7, H2bc4, H3c4, H4c2, H4c3, Hapstr2, Hba-x, Hbb-y, Hcn1, Heg1, Hlcs, Hmga2, Homer2, Hopx, Hoxa2, Hoxa3, Hoxa4, Hoxa5, Hoxb2,
Hoxb3, Hoxb4, Hoxb5, Hoxb5os, Hoxb6, Hoxb8, Hoxc4, Hoxc5, Hoxd3, Ift27, Irx1, Irx2, Irx5, Irx6, Jmjd7, Kcnh7, Kcnn1, Kctd16, Kdm5d, Klhl14, Knop1, Lamp5, Laptm4b, Lbx1, Lgals7,
Lhx1os, LOC100505168, Mab21l2, Man2b2, Mcm8, Mcub, Meak7, Meis1, Mt2, Myo7a, Nefl, Nefm, Nek3, Ninl, Ntn1, Ntrk1, Nuf2, Olfml3, Onecut2, Ostc, Otop2, Otub1, P2rx3, Pdgfrl, Pdzph1,
Peg12, Pex19, Pfdn2, Phox2b, Pign, Pirt, Pla2g7, Ppp1r14a, Ppp1r1c, Ppp4r4, Prokr1, Prph, Prss42, Ptcra, Ptpn3, Raet1a, Rbm11, Rbm20, Ret, Rnf150, Rps6, S100a10, S100a16, Cabp1, Scaf1,
Ska3, Skap2, Slc10a4-ps, Slc18a3, Slc36a3, Smco1, Sncg, Snhg14, Sox13, Sstr1, Stat4, Tal1, Tal2, Tbc1d22bos, Tbxas1, Tcfl5, Tekt2, Th, Tm7sf2, Ttpal, Tuba1c, Tulp2, Usp38, Vgll3, Vsig10l,
Vstm2l, Wdr83os, Rad51, Zbtb42, Zfp605, Zfp979

Down-regulated or lower (343):
P2ry14, Kcne2, Mlf1, Rab5c, 4930511J24Rik, Sbsn, Prox1, 2610202C22Rik, Zfp263, Adamts1, Atp1a2, Bbs2, Mir100hg, Dnah6, Rsph9, Cavin2, Ttr, Cep44, Zmynd10, Adam8, 2900064B18Rik, 1700023H06Rik, F630007L15Rik, Defb11, Osr1,
Anxa1, Ifi202b, Pura, Ngef, Mef2c, A330076H08Rik, Lyz2, P3h3, Cldn34c1, Sned1, Scrg1, Nme5, Lsm8, C1qb, Ca8, Rab30, Amy1, H2-T23, Ecrg4, Paip1, Dynlrb2, Rmst, Zfta, Gm10036, Slco1a4,
Lum, Gng7, Spag1, Gjb6, Islr2, Zfp708, Cldn11, Dctd, Gas5, Mfge8, A230103L15Rik, F13a1, Atp11b, Ssbp2, 4930448F12Rik, Ranbp3l, 4933439C10Rik, Fcgrt, Gja4, A230058F20Rik, Pygl, Mamdc2, Nr2f2, Ly86, Tdrp,
Rsad1, Dleu2, Sardh, Slc6a20a, Trim13, Rab26os, 6330415B21Rik, 8030445P17Rik, Lmnb1, Cnpy1, Sdc4, Fcgr3, Vps37c, Acr, Fto, Tekt1, Dnah7b, Clip3, Rbm45, Mtmr7, Krt18, Gpatch1, Mfrp, Tspoap1, Enpp2,
Hbb-bh1, Vps52, Kcnj13, Trpm3, Bcat2, Ctsh, Poglut3, 1200016E24RIK, Col6a1, Ywhaz, Sulf1, Zkscan16, Lyz1, 6430537K16Rik, Enpep, Dse, Slc2a4rg-ps, 2810405F15Rik, Tlx2, Uqcr10, AA388235, Airim, 4930578M01Rik, D630030B22Rik, Frem1,
Cdh1, 6430597G12RIK, Cttnbp2, Cfap65, 4930551A22RIK, Pcolce, A730073F16RIK, Acaa1a, S100a6, Gng11, Tmbim1, Fyco1, Zfp692, Wfikkn2, Ovgp1, 4930518I15Rik, Mia, Tpd52l1, Spp1, Folr1, Tbx18, Cfap144, FUT10, Camk2n1, Brme1,
Gm15663, Gm14057, Zfp790, Pf4, Atpsckmt, Meg3, Col6a3, Stx3, Cd200, Rsph4a, Ybx2, 6430500C12Rik, Ptgds, LOC100505027, Rian, Enkur, Fxyd7, Tlcd5, Akr1e1, Zcchc12, Cibar1, Ccl28, Dlx6, Zfp871, Saraf,
Htr2c, Htra1, Inha, Tek, Mark1, Pltp, Atp2b3, Tgfbr3, Fgl1, Zfp811, Caln1, D1Ertd646e, Ypel4, Timm9, C920006O11Rik, Btnl2, Nnt, Zng1, Lgalsl2, Cbr3, Aph1b, 9630021D06RIK, Phyhd1, Gbp10, 4833414E09Rik,
Slco1c1, LOC552908, Gbp6, Col6a2, Aqp1, Arhgap20os, Cap2, Pafah1b1, Gjb2, Gm15850, Galc, Ogn, Cfh, A2m, AI503301, Tex15, Hp1bp3, Vtn, Gpc3, Zfp566, Tuft1, 9130022E09, 2900084O13Rik, 1500035N22Rik, D16Ertd6e,
Ddn, BC028528, Malat1, Nid2, Zfp14, Rsph10b, Cav1, Sertad4b, Postn, Hbb-b2, Lmo3, Hnrnpa1, Slc6a15, Mpped1, S100pbp, 9630010G10Rik, Lrrc45, Rbp4, Dcn, Pisd, Zfp882, Nsg2, Sdc2, Tmem181a, Gm5879,
Islr, Col3a1, 1500032P08Rik, Tgds, Col1a2, Clu, Hpcal4, Thbs1, Mir1931, Zfp324, C030009O12Rik, AI503316, Fgfbp1, Pisd-ps1, Gjd2, 2900022M07Rik, Dancr, Plppr4, A930035E12RIK, Zfp423, Sostdc1, Cyp4b1, Phf20, Armc2, Cyb561,
BC022960, LOC100505087, Cfap126, Capzb, Dlx1, Clic6, Gmfg, Selenop, LOC102639375, Pisd-ps3, Snhg11, Anks3, Adam12, Zfp33b, H2-T24, C80068, Fpr-rs4, Gm3579, Robo4, Meig1, Dlx6os2, Ap2b1, Ca11, Pcdhb9, Tmem181b-ps,
Ugt1a10, Satb2, GM20120, Calml4, Luzp2, Max, Aldh1a2, Cryab, 3100003M19Rik, 5930422O12Rik, Eno4, Nab2, GM10047, AU019157, Emp3, Gria2, E330024J20Rik, Gm5089, Scmh1, Slc4a10, Brinp3, Snhg6, P2ry12, Cthrc1, Snapc1,
Taf15, A230051N06Rik, 9330199C07Rik, Src, Lhx6, Slc9a5, Pop4, Fmo1, Aldh1a1, Gda, Mir124a-1hg, Thbd, Tmem62, Vat1l, Mrc1, Snx32, Scarna13, Xist
